Multi-Treatment Models Breast Cancer GSE136823 7
Homo sapiens, Enrichr library RNAseq Automatic GEO Signatures Human

Study: GSE136823
Set type: genes differentially expressed between conditions of a GEO RNA-seq study

Up-regulated or higher (250):
KYNU, SESN1, RTL5, KHNYN, TMPRSS2, UCP2, LACC1, S100A6, SERHL2, NCOA3, TMEM150C, SUOX, ATP2A3, NBR1, PGPEP1, TMEM59, COL27A1, LDHD, HERPUD1, CD24, FXYD3, IDUA, LITAF, INSR, NEBL,
MYO6, S1PR3, YPEL5, STEAP3, HSF4, CROT, SYTL2, BTG2, TP53INP2, ITPRIPL2, WBP1, PLXNB3, TRAK1, VMP1, RASEF, CREBRF, EPS8L1, COL11A2, BCAR1, SLC43A2, CDKN1A, EFHD1, SEZ6L2, RAB26, SYTL1,
RBM47, PCMTD1, BBC3, RHOV, ERBB3, BAG1, LPIN3, ATP1B1, BAMBI, MR1, CAPN5, ALDH4A1, DMXL1, MTRNR2L8, FBP1, S100A11, ATP8B2, CRABP2, BCAR3, CTSH, LIMA1, LRP1, TMC4, SPATA20, SOCS2,
IGFBP5, KIAA0513, DYRK1B, SPTSSB, FER1L4, CALCOCO1, EPB41L5, ZNF385A, H2AC6, ZMAT3, ELF3, ZNF710, MYH14, PISD, SH3BP4, TNFRSF10B, MDM2, CUL7, CAPG, CSTA, SSPOP, PBX1, EPPK1, SLC6A12, PARP9,
ESPN, PLEKHA6, YPEL2, NFKBIA, SULF2, KIAA1217, H2BC5, RGL2, QPRT, RBL2, TBC1D9, CD59, ARRB1, SACK1A, FDXR, ZNFX1, TSC22D3, SUSD6, SYT17, CYFIP2, AHNAK, TP53INP1, TENT5A, CAB39L, CAPN1,
FAM107B, JUP, PRSS8, YPEL3, SMAD3, SH3GLB2, SGSM2, BCAM, PIK3R3, LAMB2, SAMD12, COL6A1, ANXA4, ANKRA2, ZFYVE1, TPM2, PLEKHF2, MLPH, SDCBP, TRAFD1, LRP10, MGAT4A, MKNK2, S100A16, HSPB1,
MTRNR2L12, PPM1D, PBXIP1, VPS13C, CLMN, PAWR, SELENBP1, MBNL2, ACSS3, FBXO25, BICDL2, IQCN, TLE2, CCNDBP1, RAPH1, SHROOM3, MXD4, NBEA, ACSS1, AQP3, SGSM3, NYNRIN, ATP6V1A, TP53I3, TXNIP,
RNF152, MVP, GOLGB1, TEP1, KDM5B, HES2, ANO9, BCL3, XBP1, PCLO, ATOSA, GRN, MIMS2, TOM1L2, ADIRF, PSD4, BCL2L1, ANXA9, HCAR1, H3C6, EPS8L2, CRACR2B, DRAM1, TIMP3, PTK6,
UNC13D, FUT8, WDR26, GSN, SLC7A8, ALPK3, TSPYL2, RFX5, ORAI3, BTG1, SPEG, GSTM3, MOV10, MEF2D, LYPD3, MYO15B, PHLDA3, LXN, CORO2A, ARHGAP18, IL17RC, SAT1, RP11-611O2.3, BCAS1, ACSL3,
CTNND1, KAT2B, ANK1, LPIN2, AP000769.1, PLXNB2, ZNF217, EXOC7, RHOC, SMIM10L2A, OPTN, PXMP4, ESR1, NPNT, PROM2, C14orf132, RPS27L, KRT8, DEGS1, CLN3, PINK1, SPDEF, AKAP9, ERBB2, IFFO2

Down-regulated or lower (250):
ANLN AP1S2 ARHGAP11A ARL6IP1 ASF1B AURKA AURKB B4GALNT1 BIRC5 BLM BRCA1 BRCA2 BRI3BP BRIP1 BUB1 BUB1B CAD CBX2 CCNA2 CCNB1 CCNB2 CCNF CDC20 CDC25A CDC45
CDC6 CDCA2 CDCA3 CDCA4 CDCA5 CDCA8 CDK1 CDKN3 CDT1 CENPA CENPE CENPF CENPH CENPI CENPN CENPO CENPU CEP55 CHAF1A CHTF18 CIP2A CKS1B CKS2 COPS9 CPAP
CTPS1 CTSD CXCL12 DBF4 DBF4B DDIAS DDX39A DEK DEPDC1 DEPDC1B DHFR DLGAP5 DNAJC9 DNMT1 DSCC1 DUSP9 DUT E2F1 ELOVL5 ERCC6L ESPL1 EXO1 EXOSC8 EZH2 FAM111B
FANCA FANCD2 FANCI FBXO5 FEN1 FGFRL1 FKBP4 FKBP5 FOXM1 GAS2L3 GEN1 GINS1 GINS2 GINS4 GMNN GREB1 GTSE1 H2AX H2AZ1 HASPIN HELLS HJURP HMGA1 HMGB1 HMGB2
HMGB3 HNRNPAB HSPB8 HSPD1 ILF2 INCENP IQGAP3 JAG2 JPH1 KIF11 KIF14 KIF15 KIF18B KIF20A KIF20B KIF22 KIF23 KIF2C KIF4A KIFC1 KNL1 KNSTRN KPNA2 KPNB1 LBR
LIG1 LMNB1 LMNB2 LONP1 LRR1 LRRC59 MAD2L1 MCM10 MCM2 MCM3 MCM4 MCM5 MCM6 MCM7 MCM8 MDC1 MELK MKI67 MTHFD1 MTHFD2 MYBL2 NASP NCAPD2 NCAPG NCAPG2
NCAPH NDC1 NDC80 NLN NSD2 NUP188 NUSAP1 OLFM1 ORC1 PBK PCDH19 PCLAF PCNA PDSS1 PHF19 PHGDH PIF1 PIMREG PKIB PKMYT1 PLK1 PLK4 POLE POLE2 POLQ
POLR3G PRC1 PRR11 PRSS23 PSRC1 PTMA PTTG1 RACGAP1 RECQL4 RFC2 RFC3 RFC4 RFC5 RMI1 RNASEH2A RP11-673C5.1 RPL22L1 RRM2 RUMY1 RUMY2 SACK1D SAPCD2 SFPQ SGO1 SGO2
SHCBP1 SIAH2 SKA1 SKA3 SLC16A1 SLC19A2 SLC25A5 SLC29A1 SLC7A1 SMC4 SPAG5 SPC25 SPDL1 SSR3 SSRP1 STIL TACC3 TCF19 TCOF1 TEX14 TFF1 TICRR TIMELESS TK1 TMEM97
TMPO TONSL TOP2A TPX2 TRAP1 TRIP13 TROAP TSKU TTF2 TTK TUBA1B TUBA1C TUBB TUBB4B UBE2C UBE2T UHRF1 WDHD1 WDR62 WDR76 XPOT XRCC2 ZNF367 ZWILCH ZWINT
